Organism: Homo sapiens
Source: Harmonizome dataset Carcinogenome Chemical Perturbation Carcinogenicity Signatures
Set type: small molecule perturbation
Association: gene-small molecule perturbation associations by differential expression of gene following small molecule perturbation
Measurement: gene expression by L1000 assay

Increased expression (44):
- SNAP25 (synaptosome associated protein 25)
- DYRK3 (dual specificity tyrosine phosphorylation regulated kinase 3)
- SPAG4 (sperm associated antigen 4)
- CXCR4 (C-X-C motif chemokine receptor 4)
- STMN2 (stathmin 2)
- NSG2 (neuronal vesicle trafficking associated 2)
- IL1B (interleukin 1 beta)
- TIMM17B (translocase of inner mitochondrial membrane 17B)
- NMNAT2 (nicotinamide nucleotide adenylyltransferase 2)
- HLA-DRA (major histocompatibility complex, class II, DR alpha)
- SLC12A5 (solute carrier family 12 member 5)
- SYN1 (synapsin I)
- SNAP91 (synaptosome associated protein 91)
- TIPARP (TCDD inducible poly(ADP-ribose) polymerase)
- SNCB (synuclein beta)
- SLC25A13 (solute carrier family 25 member 13)
- RUNDC3A (RUN domain containing 3A)
- UGDH (UDP-glucose 6-dehydrogenase)
- BEX2 (brain expressed X-linked 2)
- CAPN10 (calpain 10)
- LGI1 (leucine rich glioma inactivated 1)
- SCAMP5 (secretory carrier membrane protein 5)
- AP3B2 (adaptor related protein complex 3 subunit beta 2)
- NEFH (neurofilament heavy chain)
- UPP1 (uridine phosphorylase 1)
- IL4R (interleukin 4 receptor)
- HPCA (hippocalcin)
- EOGT (EGF domain specific O-linked N-acetylglucosamine transferase)
- SQOR (sulfide quinone oxidoreductase)
- MELK (maternal embryonic leucine zipper kinase)
- PDYN (prodynorphin)
- PDLIM1 (PDZ and LIM domain 1)
- SYT1 (synaptotagmin 1)
- CHST1 (carbohydrate sulfotransferase 1)
- STAT3 (signal transducer and activator of transcription 3)
- GNG3 (G protein subunit gamma 3)
- INA (internexin neuronal intermediate filament protein alpha)
- ACTL6B (actin like 6B)
- TCIRG1 (T cell immune regulator 1, ATPase H+ transporting V0 subunit a3)
- VSNL1 (visinin like 1)
- HLA-DRB4 (major histocompatibility complex, class II, DR beta 4)
- EGF (epidermal growth factor)
- SERPINI1 (serpin family I member 1)
- MAP2K5 (mitogen-activated protein kinase kinase 5)

Decreased expression (41):
- PCCB (propionyl-CoA carboxylase subunit beta)
- MSMO1 (methylsterol monooxygenase 1)
- ATF5 (activating transcription factor 5)
- POLR2I (RNA polymerase II subunit I)
- HMGCS1 (3-hydroxy-3-methylglutaryl-CoA synthase 1)
- PCNA (proliferating cell nuclear antigen)
- NLRP4 (NLR family pyrin domain containing 4)
- PRPF4 (pre-mRNA splicing tri-snRNP complex factor PRPF4)
- VAT1 (vesicle amine transport 1)
- CREG1 (cellular repressor of E1A stimulated genes 1)
- MAPK13 (mitogen-activated protein kinase 13)
- PCDHB16 (protocadherin beta 16)
- LDHD (lactate dehydrogenase D)
- CCDC86 (coiled-coil domain containing 86)
- THAP11 (THAP domain containing 11)
- PRCP (prolylcarboxypeptidase)
- RYR1 (ryanodine receptor 1)
- SLC31A1 (solute carrier family 31 member 1)
- EIF5 (eukaryotic translation initiation factor 5)
- NIPSNAP1 (nipsnap homolog 1)
- MTERF3 (mitochondrial transcription termination factor 3)
- ABITRAM (actin binding transcription modulator)
- CARMIL1 (capping protein regulator and myosin 1 linker 1)
- CYP4F3 (cytochrome P450 family 4 subfamily F member 3)
- DECR1 (2,4-dienoyl-CoA reductase 1)
- CHPT1 (choline phosphotransferase 1)
- RAD51C (RAD51 paralog C)
- UQCR10 (ubiquinol-cytochrome c reductase, complex III subunit X)
- USP6 (ubiquitin specific peptidase 6)
- E2F6 (E2F transcription factor 6)
- CPPED1 (calcineurin like phosphoesterase domain containing 1)
- NDUFA3 (NADH:ubiquinone oxidoreductase subunit A3)
- CIAPIN1 (cytokine induced apoptosis inhibitor 1)
- HLTF (helicase like transcription factor)
- GNAI2 (G protein subunit alpha i2)
- FUCA1 (alpha-L-fucosidase 1)
- CLTC (clathrin heavy chain)
- CAPNS1 (calpain small subunit 1)
- DHCR7 (7-dehydrocholesterol reductase)
- SESN1 (sestrin 1)
- KRT10 (keratin 10)

Gene list: CRCGN015_MCF10A.WT.HP_24H:B07
(2s)-2-amino-4-(2-aminophenyl)-4-oxobutanoic acid 96.91 um perturbation at 24 h in MCF10A.WT.HP (Carcinogenome)
